Set: Muscle Hierarchical Clustered Focal GSE154254 5
Species: Homo sapiens
Database: Enrichr library RNAseq Automatic GEO Signatures Human
Study: GSE154254
Set type: genes differentially expressed between conditions of a GEO RNA-seq study

Up-regulated or higher (250):
AASDHPPT, ABCB10, ABCC9, ABCE1, ABLIM1, AC093616.4, ADAM10, ADAMTSL3, ADGB, AFAP1L1, AGO2, AGPAT5, AGPS, AKAP9, AKT3, AL365181.1, ALOX12P2, ALPK3, AMOTL1, APOBEC2, ARFGEF3, ARHGAP5, ARID1B, ARID3B, ARL5A,
ARL5B, ASTN2, ATAD2B, ATP2A2, AUTS2, BAZ1A, BCAT1, BEND3P3, BICD2, BIRC6, BRD3, C3orf52, CADM2, CAP2, CARNMT1, CASS4, CBX5, CCDC141, CDC14A, CDV3, CEMIP2, CHD7, CHDH, CHRNG, CICP14,
CLCN5, CNOT6L, COIL, CPEB4, CREBBP, CYP3A5, DCPH1, DDN, DDX18, DDX21, DICER1, DIPK2A, DPH3, DST, DTNA, DUSP16, DYRK2, EDEM3, EDNRA, EDRF1, EIF4EBP2, EIF4G2, ELAVL2, EREG, FAM217B,
FAM222B, FAM241A, FBXO30, FIGN, FOXK1, FRK, FRYL, GATM, GPM6B, GRIP2, GRK3, GTF2H2C, HDAC9, HIPK1, HIPK3, HMGA2, HOMER1, HSPD1P11, HSPH1, HYCC1, IBTK, IGDCC4, IGF2BP2, INPP4B, IREB2,
IRS1, ITGA6, ITGB6, ITGB8, JPH1, KBTBD8, KCNQ5, KDM1B, KIAA0232, KIAA1328, KIAA1549, KIF1B, KIF5B, KLF5, KLHL31, KMT2C, KMT2D, KPNA1, KPNA5, LCOR, LDB3, LDLRAD3, LIMCH1, MAB21L3, MAMDC2,
MAPK6, MARS2, MEF2C, MEGF10, MFAP3, MFAP3L, MIB1, MIDEAS, MINDY2, MIPOL1, MOB1B, MTCL3, MTMR12, MTREX, MYO18B, MYOM1, N4BP3, NAA15, NAA25, NAV3, NCBP1, NECTIN3, NEDD4, NEXN, NIN,
NUAK1, NUP58, OTUD4, OTUD6B, PACSIN1, PBX2, PCDHGA3, PCDHGB7, PDCD11, PDE4D, PIK3C2B, PKD1P1, PLAGL2, PPP1R15B, PREPL, PRKAR2A, PSME4, PUDP, QKI, RAMAC, RASEF, RASSF8, RB1, RBFOX2, RBM24,
RBM26, RBMS1, RCOR1, RIF1, RNF217, RNF44, RP11-458D21.5, RP11-468E2.4, RP11-536C10.3, RP11-958N24.1, RPAP2, RYR1, SAMD4A, SEC14L1, SENP2, SENP5, SERTAD2, SETD7, SLAIN2, SLC25A24, SLC7A1, SLC7A6, SMARCAD1, SMARCC1, SMG1,
SMG1P1, SMG1P4, SMIM13, SORBS2, SPDYE5, SPRED2, SRL, SSX2IP, ST8SIA2, STRN3, SULT1B1, SYNPO2, TACC1, TBC1D8B, TBCEL, TEAD1, TET1, TET2, TFRC, TGFBR1, TMED7-TICAM2, TMEM169, TMEM170B, TMEM182, TPP2,
TRAF6, TRIM36, TTLL11, TTLL4, TTN, TXLNB, USP53, UTRN, VASH2, VPS33A, WWTR1, XPR1, YWHAG, ZBED4, ZBTB18, ZBTB20, ZBTB6, ZDHHC21, ZEB1, ZEB2, ZNF106, ZNF460, ZNF462, ZNF644, ZYG11A

Down-regulated or lower (250):
AAMDC, ABHD14A, ABHD14B, AC002398.9, AC083899.3, AC104534.3, AC110615.1, ACAA1, ACBD4, ACOT1, ACOT2, ACY1, ADCK2, AK5, AKR1C1, AKR1C3, AKR7A2, AL513523.1, AL513523.2, ALDH3A1, ANKRD13C-DT, AP2S1, APOL1, ASL, ASS1,
ATP2A3, ATP5IF1, ATP6V0E1, ATRAID, BCAT2, BEX4, BLVRB, BSCL2, C11orf68, CASP4, CBR3, CCDC107, CCDC28A, CCL26, CD68, CDRT4, CENATAC, CHKB, CLDN22, CLDN23, CLTA, CNPY2, CNPY3, CNPY4, CNRIP1,
COPRS, CSTB, CTF1, CTSB, CTSD, CTSL, CXCR5, CYB5D2, DBNDD2, DCXR, DDB2, DDIT3, DEAF1, DHRS3, DLX3, DNASE2, DRAM1, DUT, EBP, EDEM2, EEF1AKMT1, EIF3CL, EMC3, EPHX1, ETHE1,
EVA1C, EVI2A, FAM156B, FAM24B, FAP, FBLN2, FES, FN3K, FNDC4, FTH1, FTH1P11, FTL, FUZ, FXYD5, G6PC3, GAS6, GDF15, GLMP, GNPDA1, GOLT1A, GPX4, GSTM4, GUSB, H4C14, HDHD3,
HEBP1, HINT2, HIP1R, HLA-C, HLA-DMA, HLA-E, HLA-F, HMGCL, HMOX1, HOXB6, HTATIP2, HYI, IFI27L2, IFI30, IFITM2, IFT22, IGFBP4, IGFBP6, KLC4, KRT10-AS1, KRTCAP2, LGMN, LYRM9, MAFF, MAN1B1,
MAPK3, MEA1, METTL23, MGAT4B, MGST1, MRPL51, MRPS33, MT1E, MT1X, MT2A, MTX1, MUC1, MUTYH, MXD3, MYL9, NAGLU, NAGPA, NBL1, NDRG1, NDUFC2-KCTD14, NENF, NFKBID, NPC2, NPFF, NPIPA7,
NQO1, NRSN2, NUDT2, NUPR1, NUPR2, OSCP1, OSGIN1, P2RX4, P2RX6, PHYHD1, PIERCE1, PIR, PKIG, PLIN2, PMM1, PMP22, POLE4, PPIB, PPM1M, PRDX2, PSMB9, PTMA, PTPMT1, PTRHD1, RAB13,
RAB32, RAB34, RAC2, RAPGEF3, RCN3, RHBDL2, RNF135, RNF167, RNF25, RP11-281O15.7, RP11-309L24.6, RP11-425L10.1, RP11-434D12.1, RP11-468E2.1, RP11-761N21.2, RP5-850E9.3, RPL23AP1, RPLP1P6, RPSAP52, RRAS, S100A13, S100A6, SAMD1, SAPCD1, SAT1,
SAT2, SDF2, SELENBP1, SELENOM, SERF2, SERPINB6, SLC19A1, SLC22A14, SLC25A28, SLC47A2, SLC50A1, SLC5A2, SMAGP, SMIM29, SMPD1, SMYD3, SQOR, SQSTM1, SRSF9, SSR4P1, STK16, SULT1A3, SURF1, SWI5, SYNGR1,
TCEA2, TEN1, TFPT, THYN1, TKT, TMCO4, TMEM106C, TMEM219, TMEM91, TMSB4X, TOMM7, TPRG1L, TRAPPC3, TREX1, TSPAN4, TXN, UQCC2, USE1, VAMP2, ZFAND2B, ZFP36, ZFYVE19, ZNF133, ZNF177, ZNF32
